CPC014 PHH 24H-BRD-K24102129-10.0
Homo sapiens, Enrichr library LINCS L1000 Chem Pert

Set type: genes differentially expressed after treatment with a drug or compound
Resource: https://clue.io/

Up-regulated or higher (29):
- NPR2 (natriuretic peptide receptor 2)
- ALDH1L1 (aldehyde dehydrogenase 1 family member L1)
- F7 (coagulation factor VII)
- LSM14A (LSM14A mRNA processing body assembly factor)
- GM2A (ganglioside GM2 activator)
- ITGBL1 (integrin subunit beta like 1)
- DEFB1 (defensin beta 1)
- ULK2 (unc-51 like autophagy activating kinase 2)
- OGFRL1 (opioid growth factor receptor like 1)
- IGFBP6 (insulin like growth factor binding protein 6)
- CDV3 (CDV3 homolog)
- NPBWR2 (neuropeptides B and W receptor 2)
- BMP3 (bone morphogenetic protein 3)
- FOXO3 (forkhead box O3)
- SMAD3 (SMAD family member 3)
- ASF1B (anti-silencing function 1B histone chaperone)
- CD52 (CD52 molecule)
- RAB11FIP2 (RAB11 family interacting protein 2)
- IFNA14 (interferon alpha 14)
- KLK8 (kallikrein related peptidase 8)
- LPAR2 (lysophosphatidic acid receptor 2)
- RRP1B (ribosomal RNA processing 1B)
- EPS8 (EGFR pathway substrate 8, signaling adaptor)
- LAMP1 (lysosome associated membrane protein 1)
- DNAJC9 (DnaJ heat shock protein family (Hsp40) member C9)
- CUL9 (cullin 9)
- NRF1 (nuclear respiratory factor 1)
- DPT (dermatopontin)
- ABCC8 (ATP binding cassette subfamily C member 8)

Down-regulated or lower (75):
APEH, DPM2, HLTF, CNOT8, DHRS2, ENPP1, ARMH3, DCPS, TMEM230, PUM2, CFLAR, ERAP1, GOLGB1, APMAP, ZNF586, HLA-DPA1, CACYBP, HLA-DRA, HPCAL4, B4GALT3, ATP9A, RASGRF1, ZNF232, C6orf62, MOG,
CETN3, CGGBP1, ASPH, CDC14B, ITGA8, ADAM3A, STAT5B, RAI14, ALMS1, CDK19, DSG2, ADAM22, EXO5, CIAO3, HTR3A, CCDC33, CACNA1I, CCDC40, ATXN10, TICAM1, BATF, MRPS16, P2RY13, LHCGR, EVL,
GHITM, DUSP4, FOSL1, CERS4, FEN1, NRIP1, BMAL1, NOL3, ZSCAN2, CLSTN1, DCP1A, PYGL, SPINK2, MTCL1, HOXB8, APOB, BCL2L1, ABHD2, ASB4, ZSCAN5A, CASP2, ATP5MJ, IGF2R, PIN1, HADHB
